# VEGF

Organism: Homo sapiens
Source: PTMsigDB
Category: sites that change under a treatment, curated by PhosphoSitePlus

Proteins with sites that go up (12):
- AKT1 (AKT serine/threonine kinase 1): S473 up; PMID 14679308, 12963813, 16185843, 11319202, 11425855, 16754797 and 8 more
- CAV1 (caveolin 1): Y14 up; PMID 12529448, 15466865, 15692085
- CDH5 (cadherin 5): Y685 up; S665 up; PMID 16909109, 24358106, 18194650, 22897853
- HDAC5 (histone deacetylase 5): S259 up; S498 up; PMID 18509061, 18332134
- HDAC7 (histone deacetylase 7): S486 up; S155 up; S358 up; PMID 18617643, 18509061
- KDR (kinase insert domain receptor): Y1054 up; Y1059 up; Y951 up; Y996 up; PMID 14532277, 10102632, 15692085, 19050761, 18936167, 20176926 and 3 more
- NOS3 (nitric oxide synthase 3): S1177 up; PMID 11292821, 11425855, 16754797, 16946136, 11029403, 11978735 and 5 more
- OCLN (occludin): S490 up; PMID 19478092, 22438576
- PLCG1 (phospholipase C gamma 1): Y783 up; PMID 15026417, 17303569
- PTK2 (protein tyrosine kinase 2): Y397 up; Y407 up; Y576 up; Y577 up; Y861 up; Y925 up; PMID 11927607, 15247219, 16760434, 12023386, 12639965, 18805968 and 4 more
- PXN (paxillin): Y31 up; PMID 16415178, 18664639
- SRC (SRC proto-oncogene, non-receptor tyrosine kinase): Y419 up; Y530 up; PMID 18936167, 19050761, 12529448
